# Torsemide-3 mg/kg in Corn Oil-Rat-Liver-1d

Organism: Rattus norvegicus
Source: Enrichr library DrugMatrix
Set type: genes differentially expressed in rat or human cells and tissues after a compound
Resource: https://ntp.niehs.nih.gov/drugmatrix/

Up-regulated or higher (267):
A2m, Abcb6, Abhd8, Acaa2, Acox3, Adi1, Agxt2, Akap4, Akr7a3, Alad, Alas2, Alb, Apcs, Apoa1, Apoa2, As3mt, Atp5mf, Atp5pb, Atp6v0b, Babam2, Bcas2, Bri3, Bzw1, C1qa, C5h1orf210,
C5h1orf50, Cars1, Ccl22, Ccl6, Cd14, Cd302, Cdc42, Cdc50a, Cdh1, Cdk9, Cela1, Cept1, Churc1, Cib1, Cisd1, Cops9, Cp, Cpq, Cpt1a, Crot, Cstb, Cxcl1, Cyp2c22, Cyp3a18, Dctpp1,
Depp1, Dio1, Dmac1, Dnajc15, Dph3, Dram2, Dusp11, Dusp7, Dynll1, Dynll2, Ebpl, Ei24, Eif2s2, Eif3h, Eif4ebp1, Eif5, Emc10, Emc2, Emc3, Enpp2, F5, Fabp1, Fabp7, Fads1, Fam162a,
Fech, Fkbp11, Fkbp1a, Fmo1, Fmo5, Fth1, Furin, Gadd45gip1, Gars1, Gc, Gchfr, Gclm, Gemin6, Gjb1, Glyatl2, Golga7, Grpel1, Gsap, Gsr, Gsta2, Gstm1, Gsta3, Gstp1, Gtf2h5, Gucy1b2, Hacd2,
Hacl1, Hadh, Hao2, Havcr1, Hmgn1, Hnrnpm, Hprt1, Hsbp1, Hsd17b2, HSD3B, Hsd3b7, Hspa8, Iars1, Icam1, Itpa, Ivns1abp, Jade1, Klf9, Lamtor2, LOC685548, Lrp11, Lrpap1, Lsm5, Ltap1, Luc7l2,
Maob, Mat2b, Mbl1, Mgmt, Micos10, Mpst, Mrpl16, Mrpl18, Mrpl28, Mrps12, Mrps24, Mrps33, Mrps7, Mtss1, Mtx2, Myadm, Myd88, Naxd, Ndufa5, Ndufb11, Ndufb2, Nedd8, Nme2, Nme3, Npc2,
Nr0b2, Nudt21, Nupr1, Osbpl9, Ostf1, Pabir1, Pdcd6ip, Pdia3, Pemt, Pgam1, Pigr, Pigu, Plpp2, Pmpca, Pnrc2, Pole4, Polr2g, Pon1, Prdx2, Prdx4, Proc, Psma4, Psma6, Psme1, Psph,
Ptgr1, Rab11a, Rab5if, Ran, Rbis, Rbm25l1, Rbp1, Reln, Retsat, Rexo4, RGD1563521, RGD1564906, Rnd2, Rnf128, Rnls, Rpl23, Rpl32, Rpl35a, Rpl39, Rpl6, Rps10, Rps11, Rps19, Rps20, Rps3a,
Rps5, Rps6, Rps8, Rras2, S100a13, S100a16, S100a9, Scp2, Sdhd, Sec11a, Sec11c, Selenop, Selenow, Serpina10, Serpina3c, Shfl, Slc37a4, Slc38a3, Slc39a8, Slc40a1, Slc6a13, Smim26, Snrpel1, Snx3, Sod1,
Spcs3, Spp2, Srek1ip1, Srm, St3gal6, Stard10, Stt3b, Sult1b1, SULT1C1, Swi5, Tarbp2, Tceal9, Tcp1, Timm13, Timm8a1, Tmed7, Tmed9, Tnfrsf9, Tnfsf12, Tpt1, Tram1, Tspan12, Tusc3, Txn1, Tyrobp,
Ube2r2, Ubl3, Ubl4a, Ugdh, Ugp2, Uqcc2, Uqcrh, Urod, Use1, Vps29, Washc3, Xirp1, Ybx3, Yipf1, Ywhah, Zeb1

Down-regulated or lower (333):
Aadat, Abat, Abcb11, Abcc2, Abcc6, Abi1, Acaa1b, Acadl, Acadm, Acads, Acly, Acox1, Acox2, Acsl1, Acss2, Acta2, Adh1c, Adipor2, Adora3, Adtrp, Agpat2, Ahcy, Aif1, Akr1a1, Akr1c14,
Alcam, Aldh3a2, Anapc11, Anapc5, Apoc1, Apoe, Araf, Asgr2, Asic3, Tat, Atp5f1a, Atp5f1c, Atp5f1d, Atp5mc1, Atp5mc2, Azgp1, Baat, Banf1, Bckdhb, Btf3, C3, C4bpa, C4bpb, C9, C9h2orf69,
Ca3, Canx, Capn15, Cavin3, Cd74, Cd8b, Cdo1, CES5, Cfi, Chst10, Cideb, Cisd3, Cmbl, Cmtr1, Comt, Copa, Copb2, Copz1, Cox5a, Cox7b, Cpb2, Cpeb4, Cpn1, Crat, Creg1,
Csrp1, Ctdsp1, Cth, Ctsc, Ctsh, Cxcl12, Cyb5a, Cycs, Cyp1a2, Cyp2c11, Cyp2e1, Cyp3a23-3a1, Cyp4f6, Cyp51, Cyp7a1, Dapk1, Ddc, Dgat2, Dhtkd1, Dlc1, Dnajc3, Dnase1l3, Uox, Dnpep, Dpyd,
Dpys, Dusp2, Ebp, Ece1, Echdc2, Echs1, Eci3, Eef2, Egfr, Ehhadh, Eif2s1, Eif4a1, Elp2, Enpp3, Ephx2, Erp29, Esd, Faap24, Fah, Fahd2a, Fam120a, Fasn, Fbp1, Fbxo9, Fbxw5,
Fdft1, Fetub, Fgb, Fh, G0s2, G6pc1, Gamt, Gbe1, Gckr, Gda, Ghdc, Gk, Glod5, Gnmt, Grhpr, Gstt3, Hadhb, Helz2, Hhex, Hibadh, Hmga2, Hmgcr, Hmgcs1, Hnrnpk, Hp,
Hrg, Hsd17b10, Hsd17b6, Hspa5, Ibsp, Idi1, Inhbe, Insyn1, Ip6k1, Itih4, Kat2b, Katnbl1, Kcna2, Kdelr1, Khk, Kmt2b, Lamp1, Lamp2, Lcat, Ldha, Ldhal1, Lhpp, Lman1, Lman2l, LOC120101643,
LOC120102456, Macrod1, Mag, Map2k5, Mat1a, Mcee, Me1, Mfsd2a, Mgat3, Mgst1, Mif, Mpc1, Mrpl11, Mrpl15, Mrps23, Mrps28, Mrps35, Mrps5, Msmo1, Msrb1, Mvd, Mvk, Myh9, Nap1l4, Napa,
Ndufa3, Ndufb8, Nit1, Nlgn2, Notch2, Nptxr, Nr1h3, Nrep, Nsdhl, Osgin1, Otc, Pah, Pck1, Pdia4, Pecr, Pgap6, Pgrmc2, Phb2, Phlda3, Pkdcc, Pkig, Pklr, Plaat3, Plg, Plpp3,
Pmvk, Popdc2, Ppp1r3c, Prdx1, Prkd3, Prodh1, Prodh2, Psma5, Psmb3, Psmc2, Psmc4, Psme4, Pts, Pttg1ip, Pxmp4, Rab17, Rab29, Rack1, Rarres2, Rbbp7, Rbm8a, Rdh5, Reep6, Rhot1, Rida,
Rnase4, Rnaset2, Rpl10, Rpl12, Rps15, Rps17, Rpsa, Rraga, Rrp7a, RT1-Da, Samm50, Sar1b, Sdf4, Sdhb, Selenbp1, Serf2, Serpina3m, Serping1, Serpini2, Sert1, Shmt2, Sigmar1, Slc22a18, Slc22a7, Slc25a25,
Slc25a30, Slc27a2, Slc38a2, Slc7a9, Slco2b1, Slpi, Smad5, Smpd1, Snw1, Sparc, Sqor, Srd5a1, Srrm2, Srsf11, Srsf5, Stac3, Stat2, Suclg1, Sult1a1, Sult1e1, Sult2a1, Sumo3, Sypl1, Tacr1, Taldo1,
Tars1, Tfrc, Tgm2, Tln2, Tm4sf4, Tmbim6, Tmed2, Tmem14c, Tmem150a, Tmem176a, Tmem256, Tnf, Tollip, Tsen15, Tsen34, Tsku, Tst, Tuba1b, Ugt2b15, Upb1, Uqcrc2, Uso1, Usp38, Vegfa, Vkorc1,
Vps51, Vrk3, Vtn, Wbp1l, Wbp2, Xylb, Ybx1, Zfp36l1
